Set: Phenytoin (sodium)_NCI-H2122
Species: Homo sapiens
Database: Harmonizome dataset Tahoe Therapeutics Tahoe 100M Perturbation Atlas
Description: Phenytoin (sodium) perturbation in NCI-H2122 cell line (Tahoe Therapeutics)
Set type: drug perturbation
Association: gene-drug perturbation associations by differential expression of gene following drug perturbation
Measurement: gene expression by RNA-seq

Increased expression (100):
VIM, TRIO, ASPH, RPS6, PABPC1, RPS12, FN1, GNPDA1, B2M, RBPJ, LRRFIP1, TLK1, NDRG1, OGA, SERPINE1, RPL37A, MYOF, ITGB1, LUC7L3, ZBTB20, CHD9, CENPF, NAMPT, SMYD3, FMN1,
KMT2E, EIF1, EEF2, AKT3, UBE2E1, ZC3HAV1, MNAT1, PKN2, YEATS2, GOLGA4, ZCCHC7, TAF1D, RERE, EIF4G1, BBX, LPP, FAM13A, TNRC6A, FLNA, GBE1, KMT2C, ASAP1, FLNB, CERT1, KCNMA1,
HSPA9, AKAP12, KDM3A, RPL30, STXBP5, BSG, EIF4A2, RPLP1, RPL35A, PNISR, RPL18, TMCC1, PGK1, TCERG1, KPNB1, FTH1, ANKRD12, SOD2, DIAPH2, UBR4, CTTN, TMSB4X, FMNL2, WSB1, ADAM17,
MATR3, PRKDC, ARHGAP32, HM13, SPAG9, DYNC1H1, KIF1B, GPHN, KTN1, ATRX, RPLP2, METAP2, HSP90AB1, RPS19, PPP1R15A, HDAC8, LOC112694756, CYP1B1, PKM, UBR5, PDE4D, EFNA5, WASF2, APBB2, PTMA

Decreased expression (100):
ITGA2, MYO1E, LMO7, BACE2, SAMD4A, CEMIP, ATP2C2, LAMC2, SVIL, GRB10, DSCAM, SEMA3C, ATOSA, CMIP, EZR, IGF1R, LIMCH1, RAB11FIP1, SMOC1, PLAUR, HSP90AA1, MGAT5, SLC7A2, INPP4B, ERN1,
F3, AKAP13, SYNE2, INTS6, NEDD4L, GPC6, AGAP1, TC2N, KLF5, BMAL2, BZW1, LAMB3, MCL1, KDM2A, MYO6, ANTXR2, PARD3, GPRC5A, CEACAM5, CATSPERB, USP53, AFF1, DIAPH1, TJP2, PITPNC1,
EGFR, NIPBL, STAU1, PATJ, ASH1L, MUC16, ERO1A, RBM47, ZSWIM6, SEMA4B, NFAT5, YWHAB, BAIAP2L1, STEAP4, TPT1, TAOK3, RICTOR, PDLIM5, FOXO1, NR3C1, COPA, UBE2H, RNF19A, CDK13, ANXA2,
VMP1, SETD5, ARHGAP5, KDM7A, CRIM1, AFDN, POTEF, GOLGB1, ADNP, IMMP2L, ZFAND3, MAML2, IQGAP1, SND1, AK1, IGFBP3, HERC4, ARIH1, MSI2, OFD1, UBC, NF1, SQSTM1, NPM1, ERRFI1
